# AC-57-ZF49_1uM

Organism: Homo sapiens
Source: Harmonizome dataset NIBR DRUG-seq U2OS MoA Box Gene Expression Profiles
Set type: drug perturbation
Association: gene-drug perturbation associations by differential expression of gene following drug perturbation
Measurement: gene expression by RNA-seq

Dose=1uM, SB 221284, 5-HT2C Antagonists;5-HT2B Antagonists targeting CYP2D6 (Novartis, 443389)

Increased expression (197):
RPS27, RPLP1, MVP, RPS15, RPL37, COX6B1, NDUFA9, RPS29, RPL38, RPS19, VPS28, RPL37A, GAPDH, C19orf33, RPL18, ROMO1, UBB, RPL18A, RPL35, COX8A, RPL36, SNRPD2, CCNI, MZT2B, RPL35A,
NAA38, HSD17B10, TMEM109, NDUFA3, NDUFB7, RPL28, COX5B, RPS21, SNRPB, SCAND1, PHPT1, YIF1B, RPLP2, BLOC1S1, TIMM17B, FAU, COX6A1, RPS3, RPL41, PSMC3, NDUFA13, MT1E, RUVBL2, FES, MDH1,
RPS10, TUFM, UBC, SSR4, LOC112694756, HSPB1, TSPO, MPG, UQCR11, PRDX5, S100A6, S100A9, UQCR10, SSNA1, RABAC1, COMMD4, NDUFA11, LGALS1, MZT2A, CENPX, ASL, POLR2L, FIS1, TMSB10, CISD3,
TRAP1, TMEM258, RPL13A, TMEM256, GSDMD, BLVRB, ANAPC11, UQCC3, C19orf53, NDUFC2, S100A2, RPS9, TMEM160, TMEM9, ZNHIT1, PSMB6, UBL5, NDUFB10, DEF8, DDAH2, RPS26, HDGF, METRN, NAA10, CCDC85B,
RPS5, XAGE1A, EIF5AL1, GUK1, MYL12B, LMNA, RPS15A, PTGES2, ZNRD2, SELENOW, POLR2E, NDUFB11, LAGE3, FAAP20, KLRC3, ELOB, NME1, KRT18, DMAC1, ATP5F1E, HSPA8, RPL39, RPL31, BCL7C, GPAA1,
PYCR1, CIB1, FTL, TIMP1, MICOS13, SNRPC, ATP5MF, ETFB, NELFE, NDUFA2, UQCC2, NSUN5, EDF1, COX7A2, NDUFB9, GADD45GIP1, MYL2, TALDO1, MRPL13, NF2, YDJC, UBA52, TSTD1, MTLN, COX7B,
ANXA2, TMA7, POLR2I, BOLA2B, SNRPB2, RPL19, NHP2, PDZD2, GALK1, GALE, FKBP2, POLD2, IMPDH2, UQCRC1, ETHE1, C12orf57, ISOC2, CHURC1-FNTB, POLR2J, C5orf46, EIF6, LAMTOR4, CCNB2, GAMT, BCL2L12,
KRT17, YIF1A, CCT7, ISG15, EXOSC4, RPL15, LY6E, A1BG, ASPSCR1, RPS2, FUOM, MRPL40, ERGIC3, NOC4L, LSM2, MRPL24, AKR1A1, ATP5ME, IFITM3, PTOV1, SNX8, BAX

Decreased expression (42):
LRRC37B, NFKBIA, RBPJ, RPL11, SERPINE1, RXYLT1, FHL2, DDX56, MCM3, MYL6, ALDH9A1, CCN2, RNASE3, KPNB1, MAGED1, KTN1, TXNDC5, TAF13, PMEPA1, CMTM3, MAN2A1, HNRNPAB, SAV1, UBE2I, FBXO21,
RRM2, TPT1, LAPTM4B, SPG21, DHX40, PDIA4, UBAP2, SPATS2L, SPARC, RNPS1, CBX1, NDN, IFNGR1, TMED9, PDIA6, RBFOX2, ACTG1

Link: https://pubchem.ncbi.nlm.nih.gov/compound/443389
